Organism: Homo sapiens
Source: Enrichr library LINCS L1000 Chem Pert
Set type: genes differentially expressed after treatment with a drug or compound
Resource: https://clue.io/

Up-regulated or higher (28):
- SLC5A6 (solute carrier family 5 member 6)
- GRIP2 (glutamate receptor interacting protein 2)
- MIA2 (MIA SH3 domain ER export factor 2)
- NFX1 (nuclear transcription factor, X-box binding 1)
- EPB41L1 (erythrocyte membrane protein band 4.1 like 1)
- HAVCR1 (hepatitis A virus cellular receptor 1)
- HNRNPL (heterogeneous nuclear ribonucleoprotein L)
- SRCAP (Snf2 related CREBBP activator protein)
- TSEN2 (tRNA splicing endonuclease subunit 2)
- CLU (clusterin)
- COPS8 (COP9 signalosome subunit 8)
- MCM3 (minichromosome maintenance complex component 3)
- CACNA1D (calcium voltage-gated channel subunit alpha1 D)
- ARID1A (AT-rich interaction domain 1A)
- CIB2 (calcium and integrin binding family member 2)
- MBNL1 (muscleblind like splicing regulator 1)
- ADK (adenosine kinase)
- C6orf62 (chromosome 6 open reading frame 62)
- RENBP (renin binding protein)
- NOP14-AS1 (NOP14 antisense RNA 1)
- PAX8 (paired box 8)
- HERC6 (HECT and RLD domain containing E3 ubiquitin protein ligase family member 6)
- FAM234B (family with sequence similarity 234 member B)
- NR0B1 (nuclear receptor subfamily 0 group B member 1)
- ATXN1 (ataxin 1)
- CAPN6 (calpain 6)
- PIN1P1 (peptidylprolyl cis/trans isomerase, NIMA-interacting 1 pseudogene 1)
- PIK3R3 (phosphoinositide-3-kinase regulatory subunit 3)

Down-regulated or lower (80):
AARSD1, AASDHPPT, ADA, ADM, AKAP13, AKT3, AP2B1, APOC4, ARHGEF16, ARL4A, ARMC6, ARMC8, ASGR2, ATF4, BAD, BCL2L13, BLK, BRCA2, CACNA1I, CADM4, CASKIN2, CDK1, CENPN, CLDND1, CLEC10A,
CLEC11A, COA1, CPSF4, CRBN, CSPG5, CX3CL1, CXXC1, DEGS1, DGCR6L, DNAJB2, ELP1, EML3, EPRS1, FUBP1, GABRR2, HEXB, HLA-DMA, HLA-DRA, HNRNPD, IER3IP1, IFT81, ITGB5, KAZALD1, KCND3, KDSR,
KRT10, LINC01565, METRN, MYC, NPEPL1, NUMA1, NUP133, OGT, PKLR, PLXNA1, POLD4, PPP1R14B, PTPN22, REEP4, RPA1, RPL18, RREB1, SIKE1, SLC3A2, SOX11, SPINK2, SRC, SSTR3, STAC, STAT5B,
SYNGR3, TAPBPL, URI1, USP14, WWOX

Gene list: CPC012 PHH 24H-vorinostat-10.0
